Organism: Homo sapiens
Source: Harmonizome dataset LINCS L1000 CMAP Chemical Perturbation Consensus Signatures
Set type: small molecule perturbation
Association: gene-small molecule associations by differential expression of gene following small molecule perturbation
Measurement: gene expression by L1000 assay

Increased expression (169):
RPS27L KPLCE TYMS ALG5 UTP11 TIMM17A FASTKD3 LUC7L2 FAS KCNK1 MBD2 BMAL2 MRPL33 SNRPD1 EEF1B2 PSMA5 LACTB2 IER3IP1 IL18 UBE2D2 DCPH1 EEF1E1 DMAC2L ARMC1 CAPZA1
THOC7 CNIH4 EIF3J PRRG3 CLDN1 ZNHIT3 TNFRSF8 DR1 TMPO MRPL13 DUSP11 TFB2M FASTKD2 PIGC RBM3 MYDGF SMNDC1 ATP5PB ELOC WARS2 TRMO RNASEH1 UBA3 HOXA10 SS18
SHMT1 IL37 KYAT3 RNF39 GNAI3 SNRPB2 HIGD1A SFPQ PLAU SEPTIN8 BPNT2 TRIM22 SEMA3B PSMA2 TXNL4A SUCLA2 NTAQ1 EIF4E2 HTR2B MRPS30 LAMC2 ZMAT3 SNAI2 GEMIN2 FBN1
ADH5 RBBP8 MMADHC LCE2B PPCS SLC35F6 MYC KMT2D CFLAR NFYB SNRPE TRIM32 EMC2 HNRNPK TREX2 IGF1 GDF10 ATG3 DNASE1L2 ZZZ3 OSMR TWSG1 RSL24D1 C1GALT1C1 SIAH1
LGALS14 PCNP DNAJC15 AASDHPPT SCCPDH ZNF652 CD58 LARGE1 TPGS2 MAIP1 GPR153 TM2D1 PSMD7 COXFA4 RPS17 SEPTIN2 DCTN6 DYNC1LI1 CFH TSHZ2 COPS8 MOB1A NAP1L1 CA6 PFDN4
ATP5MC3 HCG9 COIL PON2 BTF3 PPA2 EFCC1 COX7A2 MOXD1 ZFAND1 TMA7 TEFM MMP26 PSMA3 SRP72 RDH14 PRKRA ATP10B COPS5 SDHB LAMA2 MATN2 CHMP2B SDHD ERAP2
ANXA9 DCHS1 ACTR10 SELENOF AOPEP NCK1 ABCA12 WASHC5 PTPN2 NDUFV2 THBS2 CASP8 EMC7 FKBP3 LSM6 NUDT6 ENY2 HOXB7 MRPS15

Decreased expression (147):
- KIF5C (kinesin family member 5C)
- SIDT1 (SID1 transmembrane family member 1)
- FIG4 (FIG4 phosphoinositide 5-phosphatase)
- WWOX (WW domain containing oxidoreductase)
- KAZN (kazrin, periplakin interacting protein)
- APBA2 (amyloid beta precursor protein binding family A member 2)
- LYPD3 (LY6/PLAUR domain containing 3)
- TPST2 (tyrosylprotein sulfotransferase 2)
- ADM (adrenomedullin)
- IGLL1 (immunoglobulin lambda like polypeptide 1)
- S100A9 (S100 calcium binding protein A9)
- ZNF331 (zinc finger protein 331)
- FAM184A (family with sequence similarity 184 member A)
- SLC7A5 (solute carrier family 7 member 5)
- GTF3C1 (general transcription factor IIIC subunit 1)
- LMAN2L (lectin, mannose binding 2 like)
- EIPR1 (EARP complex and GARP complex interacting protein 1)
- S100A8 (S100 calcium binding protein A8)
- NINL (ninein like)
- SLC9A1 (solute carrier family 9 member A1)
- STIM1 (stromal interaction molecule 1)
- ABAT (4-aminobutyrate aminotransferase)
- RRN3 (RNA polymerase I transcription factor RRN3)
- ZER1 (zyg-11 related cell cycle regulator)
- CPED1 (cadherin like and PC-esterase domain containing 1)
- CHFR (checkpoint with forkhead and ring finger domains)
- BCL11A (BCL11 transcription factor A)
- SLC16A6 (solute carrier family 16 member 6)
- ARHGEF4 (Rho guanine nucleotide exchange factor 4)
- CIB1 (calcium and integrin binding 1)
- POLE (DNA polymerase epsilon, catalytic subunit)
- CASP9 (caspase 9)
- LYZ (lysozyme)
- NCAM1 (neural cell adhesion molecule 1)
- ARHGEF9 (Cdc42 guanine nucleotide exchange factor 9)
- CCDC81 (coiled-coil domain containing 81)
- CEACAM8 (CEA cell adhesion molecule 8)
- ILF3 (interleukin enhancer binding factor 3)
- MYL1 (myosin light chain 1)
- CDKL5 (cyclin dependent kinase like 5)
- ADARB1 (adenosine deaminase RNA specific B1)
- RNF40 (ring finger protein 40)
- MIR600HG (MIR600 host gene)
- CEP104 (centrosomal protein 104)
- MAN1C1 (mannosidase alpha class 1C member 1)
- ANKRD13C-DT (ANKRD13C divergent transcript)
- KCNH2 (potassium voltage-gated channel subfamily H member 2)
- THADA (THADA armadillo repeat containing)
- KDM5B (lysine demethylase 5B)
- EHD1 (EH domain containing 1)
- PIGQ (phosphatidylinositol glycan anchor biosynthesis class Q)
- GABRB1 (gamma-aminobutyric acid type A receptor subunit beta1)
- CCDC92 (coiled-coil domain containing 92)
- SNTA1 (syntrophin alpha 1)
- DEXI (Dexi homolog)
- PCSK7 (proprotein convertase subtilisin/kexin type 7)
- SLC4A1 (solute carrier family 4 member 1 (Diego blood group))
- KLF2 (KLF transcription factor 2)
- CAMTA1 (calmodulin binding transcription activator 1)
- PRR13 (proline rich 13)
- CLCN4 (Cl-/H+ antiporter 4)
- KIF4A (kinesin family member 4A)
- UST (uronyl 2-sulfotransferase)
- PBXIP1 (PBX homeobox interacting protein 1)
- SPINT2 (serine peptidase inhibitor, Kunitz type 2)
- P3H2 (prolyl 3-hydroxylase 2)
- YARS1 (tyrosyl-tRNA synthetase 1)
- TTC13 (tetratricopeptide repeat domain 13)
- QSOX1 (quiescin sulfhydryl oxidase 1)
- PFKP (phosphofructokinase, platelet)
- TMSB15A (thymosin beta 15A)
- AZU1 (azurocidin 1)
- RPL23AP7 (ribosomal protein L23a pseudogene 7)
- PACRG (parkin coregulated)
- ACTR3B (actin related protein 3B)
- TMEM51 (transmembrane protein 51)
- S100A14 (S100 calcium binding protein A14)
- ASCC2 (activating signal cointegrator 1 complex subunit 2)
- MAP1A (microtubule associated protein 1A)
- ITGA8 (integrin subunit alpha 8)
- ASMT (acetylserotonin O-methyltransferase)
- ZCWPW1 (zinc finger CW-type and PWWP domain containing 1)
- DEFA4 (defensin alpha 4)
- IFT122 (intraflagellar transport 122)
- LINC01278 (long independently transcribed non-coding RNA 1278)
- P4HA2 (prolyl 4-hydroxylase subunit alpha 2)
- PPM1E (protein phosphatase, Mg2+/Mn2+ dependent 1E)
- PRDM2 (PR/SET domain 2)
- INTS11 (integrator complex subunit 11)
- KIAA0586 (KIAA0586)
- PLPP3 (phospholipid phosphatase 3)
- SH3BGRL3 (SH3 domain binding glutamate rich protein like 3)
- DGKD (diacylglycerol kinase delta)
- SOX11 (SRY-box transcription factor 11)
- BSCL2 (BSCL2 lipid droplet biogenesis associated, seipin)
- CERK (ceramide kinase)
- GGA1 (golgi associated, gamma adaptin ear containing, ARF binding protein 1)
- KIF22 (kinesin family member 22)
- PPP6R3 (protein phosphatase 6 regulatory subunit 3)
- ALAS2 (5'-aminolevulinate synthase 2)
- PLA2G15 (phospholipase A2 group XV)
- PLOD1 (procollagen-lysine,2-oxoglutarate 5-dioxygenase 1)
- MAN1B1 (mannosidase alpha class 1B member 1)
- LTF (lactotransferrin)
- EPCIP (exosomal polycystin 1 interacting protein)
- ESM1 (endothelial cell specific molecule 1)
- DGS2 (DiGeorge syndrome/velocardiofacial syndrome complex 2)
- THRA (thyroid hormone receptor alpha)
- TMEM127 (transmembrane protein 127)
- RAB31 (RAB31, member RAS oncogene family)
- FUT9 (fucosyltransferase 9)
- RGS16 (regulator of G protein signaling 16)
- MPP1 (MAGUK p55 scaffold protein 1)
- DNAJC4 (DnaJ heat shock protein family (Hsp40) member C4)
- LPCAT1 (lysophosphatidylcholine acyltransferase 1)
- GTPBP1 (GTP binding protein 1)
- GPD1L (glycerol-3-phosphate dehydrogenase 1 like)
- MAGEB2 (MAGE family member B2)
- PAPPA2 (pappalysin 2)
- ZNF257 (zinc finger protein 257)
- MPO (myeloperoxidase)
- INPP5K (inositol polyphosphate-5-phosphatase K)
- CD3E (CD3 epsilon subunit of T-cell receptor complex)
- CCDC88A (coiled-coil and HOOK domain protein 88A)
- TMPRSS2 (transmembrane serine protease 2)
- DCX (doublecortin)
- MAGI2 (membrane associated guanylate kinase, WW and PDZ domain containing 2)
- CD177 (CD177 molecule)
- PIP5K1C (phosphatidylinositol-4-phosphate 5-kinase type 1 gamma)
- ZNF117 (zinc finger protein 117)
- RRP12 (ribosomal RNA processing 12 homolog)
- POFUT2 (protein O-fucosyltransferase 2)
- SULT1A2 (sulfotransferase family 1A member 2)
- NPIPA1 (nuclear pore complex interacting protein family member A1)
- SLC30A4 (solute carrier family 30 member 4)
- MIR9-1HG (MIR9-1 host gene)
- OAZ3 (ornithine decarboxylase antizyme 3)
- B4GALT3 (beta-1,4-galactosyltransferase 3)
- XYLT1 (xylosyltransferase 1)
- OGFOD2 (2-oxoglutarate and iron dependent oxygenase domain containing 2)
- VPS35L (VPS35 endosomal protein sorting factor like)
- PDS5B (PDS5 cohesin associated factor B)
- MYL4 (myosin light chain 4)
- CD247 (CD247 molecule)
- GAK (cyclin G associated kinase)
- CACNA2D2 (calcium voltage-gated channel auxiliary subunit alpha2delta 2)
- PARN (poly(A)-specific ribonuclease)

Set: BRD-K91011325
